Organism: Homo sapiens
Source: Enrichr library LINCS L1000 Chem Pert
Set type: genes differentially expressed after treatment with a drug or compound
Resource: https://clue.io/

Up-regulated or higher (52):
AGFG1 ATRX FRZB INTS9 SNU13 FN1 BMP7 ERGIC3 CHRDL1 EP300 NPAS1 AKAP8L RREB1 GZMK TMT1A SYNGR3 POLR2I CEP97 GCFC2 CDHR1 GRM5 LAMB4 ABCA1 CNNM3 BBLN
METTL4 MVB12B PTK2B KLK3 CDC45 CHD3 SLC26A1 SMNDC1 DOCK6 FGA ABAT ZNF586 OPRM1 HSP90B1 ISL1 GABRP HEMK1 HSPH1 OR10J1 CCDC92 PHGDH DICER1 LHX1 DVL1 AZGP1
IL25 NCR1

Down-regulated or lower (36):
- ZNF821 (zinc finger protein 821)
- CDK7 (cyclin dependent kinase 7)
- FZR1 (fizzy and cell division cycle 20 related 1)
- CDK16 (cyclin dependent kinase 16)
- SPINK2 (serine peptidase inhibitor Kazal type 2)
- IPPK (inositol-pentakisphosphate 2-kinase)
- EIF5A (eukaryotic translation initiation factor 5A)
- BAD (BCL2 associated agonist of cell death)
- EPHX2 (epoxide hydrolase 2)
- GTSE1 (G2 and S-phase expressed 1)
- BMP2K (BMP2 inducible kinase)
- CLEC7A (C-type lectin domain containing 7A)
- HNRNPL (heterogeneous nuclear ribonucleoprotein L)
- TMCO1 (transmembrane and coiled-coil domains 1)
- FUBP1 (far upstream element binding protein 1)
- GUCY1B1 (guanylate cyclase 1 soluble subunit beta 1)
- CDK13 (cyclin dependent kinase 13)
- PWP1 (PWP1 homolog, endonuclein)
- GALK2 (galactokinase 2)
- AAGAB (alpha and gamma adaptin binding protein)
- CUL3 (cullin 3)
- SRC (SRC proto-oncogene, non-receptor tyrosine kinase)
- KIAA0753 (KIAA0753)
- ZNF83 (zinc finger protein 83)
- IL27RA (interleukin 27 receptor subunit alpha)
- FBP2 (fructose-bisphosphatase 2)
- AP3S2 (adaptor related protein complex 3 subunit sigma 2)
- ACOX1 (acyl-CoA oxidase 1)
- KLHL27 (kelch like family member 27)
- GDI2 (GDP dissociation inhibitor 2)
- PLA2G2E (phospholipase A2 group IIE)
- GUCY1B2 (guanylate cyclase 1 soluble subunit beta 2 (pseudogene))
- PLSCR2 (phospholipid scramblase 2)
- ZXDC (ZXD family zinc finger C)
- NQO2 (N-ribosyldihydronicotinamide:quinone dehydrogenase 2)
- OGFOD2 (2-oxoglutarate and iron dependent oxygenase domain containing 2)

Gene list: CPC006 HEC108 6H-l-sulforophane-10.0
